Gene list: CRCGN009_HEPG2_24H:H15
Species: Homo sapiens
Database: Harmonizome dataset Carcinogenome Chemical Perturbation Carcinogenicity Signatures
Description: triphenylphosphine oxide 5.03 um perturbation at 24 h in HEPG2 (Carcinogenome)
Set type: small molecule perturbation
Association: gene-small molecule perturbation associations by differential expression of gene following small molecule perturbation
Measurement: gene expression by L1000 assay

Increased expression (1000):
P4HTM GRWD1 STIMATE MAP7 DYRK3 SCN1B OPRD1 AXIN1 GPR176 ST8SIA5 CCT8L2 NDUFAF5 PSORS1C1 REM1 FFAR3 KRT34 SLC8B1 ARR3 CCDC82 KLK15 HUNK LIMD2 SLC22A13 PCDHGC3 BNC1
PGK2 KRT33B MAPKAPK5 NR1H2 FOLR3 GTF2IRD2B LRIT1 CSRNP3 GUCA1B GIPR CRX APOL5 ZBTB7B FOXN1 PRAMEF13 KCNIP2 TEF PCDHA10 GRIK4 FNDC8 PPIL6 RUSC2 GLP2R CNTN6 LIPE
OR1E2 FAM110D SLC66A3 FRMPD4 GPR135 CRYBA2 PDE5A JPH2 SNAI1 GNAT1 PDHA2 NTN3 ADGRF1 OTUD7B AQP7 ATOH1 SPIN2A SYCP1 CCIN ACTL7B TULP1 KIF24 KRTAP2-3 PRKACG CABP2
DYRK1B PCDHB1 OR2J3 MLYCD PCDHGA11 KCNV2 GJA5 SLC2A4 KRTAP5-3 NMBR GSC2 MYH15 TAS2R16 CLDN14 KITLG ZNF343 RBMXL2 CABP5 CACNA1S CATSPERB BPY2B GFM1 ADAM20 FGF6 IGFALS
GPR25 GJA9 SCN4A ADAMTS7 NYX PTP4A3 ATP8B3 PPP2R5E EMX1 LCN1 ST3GAL5 GPR132 OR3A2 KRT32 KMT2D BCL7B CACNA1C SPAM1 NPHS1 CCDC177 HCN4 OR2B2 TEX13A UCP3 TRPC5
KRT35 LIM2 MAGEB3 CLCA1 HTR6 AVPR2 NPHP1 CACNG2 HOXD12 ADAM30 MTNAP1 ELOA2 TACR3 CPLX2 SPX OR2J2 EFNA2 GOLGA6B SOX1 NOX3 FCHO1 FOXL1 GUCY2F ZNF221 FBXO24
TMEM223 PRKN PBOV1 LBX1 KCNH4 GML TMLHE FBXL8 CIAO3 SPPL2B KCNC4 FN3K CMA1 ATP2B3 TSKS ASIC3 LOXL1 NPY4R2 MCHR1 BMP10 MC2R CLCN1 CACNA1F DFFB IL1B
SYP NEUROG3 MYO3A MAGEC3 WRNIP1 EPHA7 FOXE3 AKAP5 OR3A1 AIPL1 PRMT8 MSI1 PLSCR2 S1PR2 ADRA1D DCAF4 GALR1 ZNF75D OR2W1 G6PC2 GABRQ MAPK11 PLEKHH3 BACE2 GALNT14
PAPOLB OR1D4 ACTN3 P2RX6 KCNK13 DUSP21 GNAT3 TAS2R3 IKZF4 GHSR PPIAL4H STEAP4 NEU2 GRIK3 HEYL ST8SIA3 RPS6KA6 COQ8B FOXD3 TRHR PRDM5 ADAM29 KRT37 COL4A1 RAB40A
CDKN2B ULBP1 HCRTR1 OR11A1 LINC02210-CRHR1 INSRR CAMK4 TMEM121 ZBP1 NR3C1 EFNB1 NRL OR10H2 GLRA1 KCND1 SNTG2 AGL GFOD1 GPX5 SCRN3 E2F2 AJAP1 MLLT1 POU3F4 MMP27
AMELY SPATA31A3 INHA IFNW1 ACOXL PDE6H CD22 OPN1SW KCNA10 TPSD1 RFX1 CCDC134 GLI2 PTK2B GABRA2 SMAD9 ANO2 GABRD OR2F1 OVOL3 FGF22 KCNE1 VWA7 FGF16 BCO1
LGALS13 CYP2A13 SLC9A5 KNL1 CYP11B2 GCNT4 TCF15 NPAP1 ESR2 TNFRSF13B ASIC4 NKX6-1 CFAP46 ALX4 SYNGR4 ARMCX4 SLC6A5 OR2F2 TRIM11 HS3ST3B1 POU2F2 CARMIL1 MC5R SOX30 GPR68
LGALS12 FAM90A1 TAS2R7 HES2 CABP1 PURG CCDC70 FKBP6 CPAMD8 WDR7 OR1A2 CLDN1 H2BC11 PEX11A CHRM2 MPIG6B KCNA2 TNP2 CEACAM4 CNGA1 FSCN2 CCDC92 CRYBA1 HOXA3 CACTIN
TRMT9B HAND2 NFKB2 ADM2 MLLT11 ATXN3L SCNN1D P2RX3 ZNF613 BLK PDIA5 NPVF HOXA2 POU3F3 SLC18A3 HTR1B VENTX FOXH1 IRGC CRYGA EVC PRDM9 RGSL1 KCNH1 USP19
SIRT4 DENND2D CD200R1 KCNJ5 ABCC9 HIC1 GBX2 CAPN11 DDX4 DRD4 DUSP13A EFCC1 NR5A1 GSTZ1 ZIC4 SSX5 MAPRE3 PROP1 CHRM5 SSTR1 PPP4R4 ROM1 ADCY10 SP140 CCDC57
GPR31 INPP4B GRIN2D XCR1 NMUR1 OR1G1 KRT36 FAAP20 TCP10L H4C7 HRH4 TRPC7 PDE11A TOM1L2 MCPH1 SH2D3C CRYBA4 PPP1R13B PRDM11 SCN2B ADRB1 PDZD7 PLA2G3 TAC4 LCN2
KIF26B SLC6A7 ANO1 GTPBP10 KRT33A NDST3 GPR173 S1PR5 OR2B6 QPCTL ANKFY1 SHH OCM2 CASQ1 HRH2 ATP1A3 VSX1 ADRB2 BRSK2 AGAP2 SEMA7A CDY1 MAGEB1 SH3BP5 CDX4
SLC19A3 ATP1B4 GP5 TIGD6 GRIN2A COLQ PDE6A SCN8A S100G SCRT1 SNX7 PITPNM3 CYSLTR2 ZNF585B DRD1 GRIN2B NPBWR2 DGKB PFKFB4 PDK4 MAFK GCM2 MRLN FSTL4 ZNF557
SVEP1 MAP3K13 FGF8 RPL3L GRM6 PAX8 MLH3 APBA1 ANKS1B TGFB3 RGL4 OPRL1 MROH9 ABHD8 MYO16 GCM1 AANAT KCNAB3 GPR50 SHOX SLC9A3 RELB EML3 POU6F2 TNFRSF11B
MAPK4 OR5I1 PRKCG GLI1 TRIM46 TAS2R13 EXOC6B KCNA3 NPFF IMPG1 CDON CSF3R RFX4 CAPN1 TNFRSF10C SGPP1 HERC3 RCVRN CYTH3 RXFP3 ZNF471 NKX2-8 MLNR PPP1R2C GRK1
OXCT1 SOX2 IFNA8 PTPRN TEX28 DNM1 PCDHA9 AIRE DOT1L GFRA2 USH2A TBX4 CARD14 STEEP1 EMC10 IFNAR1 RHBDL1 CRB1 DKKL1 ADRA1A OR1D2 MGAM2 PRRG2 CHRNA4 SPATA6L
NEUROG2 ASCL2 MC3R SLC25A30 ETV3 YIF1B CAMK1G TAAR2 OCRL CRYBB1 SEMA3D ADAM2 CHRNB4 GSG1 TDRKH ADRA2B PCDHA2 RTEL1 STK10 KCNQ4 AMHR2 ANKRD2 PACS1 CDKL5 DRD3
BEST2 EGR4 NACA2 GPRIN1 GPR6 KERA H1-1 TBR1 TNFSF11 AMPD3 MYOZ3 MS4A2 PHKG2 HOXD3 NEUROD4 ZBTB7C KCNC1 SAMD4B LILRA5 ZNF391 CHRNA6 CACNA1E WDR25 KRTAP1-3 BTK
ZNF225 S1PR4 LRRC3 ALOXE3 P4HA2 CPLANE2 MYT1L PYGO1 HAVCR1 PRKCE SOCS2 JAK3 FOXO4 RFPL1 ABCC5 TAS2R9 ZNF132 UCN HDGFL3 TRIM49B LFNG RAVER2 VPS28 ST8SIA2 AGBL3
JPH3 CCDC9 ANGPT4 PRKCQ RAX HTR7 RASSF9 CACNG1 PNMA3 SARDH CDH20 TSSK2 CCL11 EPHB2 SLC9A2 IFNA6 CDH9 OSBPL7 ZNF157 PIK3R3 LINC02854 PTPN21 FOXD2 KHDC1L OR1E1
BET1L PPP1R37 RAPGEF1 GPR85 ZXDB ACR TBL1Y WNT1 GRM2 PRKG1 TESMIN ABCD2 TPSG1 EEF1AKMT4-ECE2 SGCA MELTF BMP15 OMP CD37 SHCBP1L TBX5 RNASE12 F2RL2 CYLC2 OPRM1
SPO11 MAGIX ENTPD2 PAPOLG CNPY4 CRH BRF1 BCL2 DGKE FAM135A BTG4 ZNF428 HSD3B2 GRIA4 BFSP1 IKZF2 TP73 FOXB1 ZNF254 DGKI TRDN AP4E1 CEMP1 GPC1 GPR162
PAX4 HTR3B RSPH6A CETP GNAI1 PRKAG2 ANKRD34C IQSEC3 SLC16A8 DOK3 PARD6B B3GALT5 KEL FPGT-TNNI3K SIGLEC15 IGF1R HNF4G KCNJ8 GK2 ARHGAP28 GDF10 DAZL ATF7 JAM2 CHRNE
SLC18A1 CLTCL1 TRPC3 LSM14B POMT2 CHRND ANKRD7 PHKA1 MYH13 FASLG PDE1B OPN1MW3 PCDHGA1 P2RY4 GALNT8 CCL2 AKT2 RENBP TEX12 UBQLN3 OR7A17 SIGLEC8 FEZF2 NECAB2 ALS2CL
COL19A1 IL5RA KCNJ10 MMP19 IL12A CENPO CDH8 STMN3 TAS2R4 CCKAR PPEF2 ACACB PPARA PPARG LOC102725023 ABCB8 SLC1A6 GABRA5 H2AP RASA4 ZNF480 LMTK2 ADGB NEURL1 ADRA2C
PAX7 MRC2 KIAA0319 CRYGB CACNA1B PRDM8 PAQR5 ADAMTS20 ZNF668 POU3F1 FCN2 GPR32 IL36A ADAM8 DOC2B CCDC28B ABCB9 SLC25A31 CDK5R2 DRD5 SEMA6C GNRHR PLA2G2F SPTBN4 ULK1
IL11 ZNF407 CRISP1 DNAJB5 SLC7A4 PGGHG ZFR2 PAPPA ADAMTSL2 LSR FZD8 DGKQ ACAP1 NAGLU OR7A10 PHF13 ZNHIT2 CAB39L MED9 GPR45 BSN APBB1 CETN1 TAS2R8 MPPED1
GRK4 THRB AVPR1A CACNG3 ADGRE3 MYLK MVD LAGE3 SLC34A1 CHRNA10 CALCR ZNF80 PARM1 KCNJ4 GABRB3 SLC13A4 TLE6 ZNF235 PLEKHG5 IL36R UBQLN2 TLL2 CATSPERH STAT2 TEX13B
MAGEB4 ITFG1 CFAP68 GHR ZBTB6 VHL OR10J1 CPNE7 DEPDC5 ARHGEF38 TRPV5 HOXB8 TSSK1B PAX1 MTMR7 BRS3 CACNA1G CATSPERG PRH1-TAS2R14 NEUROD1 HSFX2 AFF2 C2CD2 MMP17 SLC24A4
HTR5A CBL SLC26A1 HCN2 SCN10A NPY2R GHRHR KLHL21 RIC3 ALOX12B FSHR ARMCX5-GPRASP2 MEF2B KCNK7 DDX51 DTX3 NFATC1 CASP2 PFKFB1 CDADC1 CCDC40 B4GALNT1 NIPSNAP3B TGFB2 NR6A1
CAPN10 OR10C1 TMOD2 SOX14 CXCR2 ARFRP1 ZNF208 SPATA17 TEX14 HCRT KCNMA1 SGCG SEC14L4 ST7L ZNF81 ASMT L1TD1 SYMPK CCDC33 ZNG1A DPF3 ETV1 COL4A2 SRY HOXB1
KRT3 GABRA1 OR2H2 UNC5C PRICKLE3 WNT8B IKZF3 ZNF674 PPP1R3A MROH7 SEMG2 XPNPEP1 VPS50 CRHR2 STAB2 TULP2 TREX2 KISS1 ETV7 RNF17 ZNF362 SLC44A4 CAPN5 ADRA1B BMP3
CDKL2 NTN1 PDCD1 NEUROD2 LCOR SPACA1 ADAM11 B3GALT1 CNTNAP3B SUV39H1 TSBP1 CASS4 MYOG RBBP9 EDA SPATA1 ARHGAP4 MTNR1A SEMA6B KRT83 MUC3B PGAM2 DPF1 VPS53 RFX3
LGI2 KRT38 MCOLN1 CRYGC GPR137 RPE65 CHMP6 ANP32D PLS1 FBRS FAM13C ARHGDIG ZNF507 POM121L2 MAMLD1 PTCH2 MAP3K10 TAS2R10 GRID2 TBC1D17 MTA2 NT5M HPCAL4 PDE6C CHRNB1
CCDC144A EPB41L4A ZNF821 ZNF780B AMN RDH8 NTNG2 ZP2 ASB4 MTNR1B CYSLTR1 NR0B1 BMP8B LIG4 CCDC186 GNG13 IL17F SYT5 SLC5A5 LHCGR GNGT2 IL36RN CCR8 SCTR SHANK1

Decreased expression (563):
CDC20, SLC35F2, IGF2BP2, SACM1L, RBM6, TMEM109, SLC5A6, ALDOC, SNX6, HSD17B11, PSMB10, TCEAL4, PLK1, FASTKD5, GALE, PRCP, ELAC2, STUB1, BLMH, TMEM50A, STMN1, TWF2, HERPUD1, MYC, KIFBP,
LAP3, TM9SF3, HDAC2, LSM6, CASP3, USP39, CH25H, DERA, FHL2, FBXO7, BUB1B, PEG10, RPS4Y1, GTPBP8, DPH2, TLCD3A, PLOD1, HLA-DMA, CCNB2, CDPF1, TCEA2, CNDP2, KHDC4, TSEN2, RBM15B,
DFFA, ZDHHC6, PARP1, BLCAP, PLEKHJ1, SLC7A5, NCAPD2, RPIA, PUF60, PSRC1, CPSF4, TOPBP1, ITGAE, PROS1, MYBL2, BST2, TCTN1, NUCB2, TATDN2, TOMM34, FOSL1, SLC67A1, KEAP1, MPST, INPP1,
ENOPH1, KDM3A, RAP1GAP, RSU1, TRAPPC6A, SUMF2, BDH1, RWDD3, DECR1, ADI1, CERK, TAF11, ANXA7, NUP93, POGK, ECD, GABPB1, WAPL, RAI14, NLRP2B, BNIP3L, SERTAD2, SLC2A6, TNFRSF21, HMGN3,
LBR, DDIT4, GFUS, NUP62, FIS1, PTTG1, TERF2IP, TIMP2, PPIH, NIT1, SEC16A, RMC1, SMCO4, CTSD, NCOA6, SLC35A1, HACD2, ARL6IP1, PRPSAP1, RBM7, ATP6V0B, PPIE, TENT4A, FAT1, DUSP6,
ITGB2, ABCB6, MKNK1, ALAS1, PHLDA2, BPHL, C5, DNPH1, LRPAP1, YME1L1, DNAJB2, SMPD4, FNBP1L, RPN1, ATP1A4, FBXW4, SAMM50, NIPSNAP1, ICAM3, RFC4, PMM2, RALB, PCNP, TRIP13, NES,
CCT6A, SLC35A3, ZNF274, P4HA1, LSM5, B4GALT3, GBP2, AATF, HMG20B, PHKB, SNRPD3, GET1, HSPA5, APH1A, PIR, AZGP1, STX4, RNPEP, GLO1, STAM, OXSR1, PDZD2, RAB4A, RNMT, INHBE,
GNAI2, LAPTM4A, APOB, BECN1, CYB5R3, ELAVL1, MRPS10, SAE1, PAFAH1B3, MEA1, DCP1A, GATC, TP53BP1, ACBD3, EHD4, MGAT4B, AGPAT1, AK4, TUBB2A, AGMAT, UAP1, PBX3, NUCKS1, XRCC6, WDR83OS,
ANP32E, CCNB1, TRIB3, TMEM45A, SLC38A10, RRAGC, DDTL, LRRC40, TPX2, NELFB, CEBPA, MAD2L1BP, AGAP1, MRPL17, NOL7, PSMB2, SF3B4, GGCT, ACOD1, TRIM13, PNO1, PIGK, ARL4A, IBTK, KRT23,
COPB1, BRD7, KIF4A, PEBP1, LGMN, USP1, TRIB1, POLR2H, PCCB, APOH, NFIL3, ATP1B1, LPGAT1, NUDC, ASCC2, CASP7, AHCYL1, SLC25A32, WARS1, ACTN4, ZNF318, FTH1, UBE2V2, ACY1, PPCS,
CCND3, JMJD6, NUP85, AKR1A1, HS2ST1, OARD1, TMEM87A, DYNC1I2, MRPL48, DCPS, FN3KRP, AP1G1, PFDN2, DYNLT3, PSMA1, TTC19, CDCA8, UBE2L6, STK26, MYCBP, EGLN3, EIF6, TUBB4B, TXNL4B, MCUR1,
DNTTIP2, C4BPA, SUCLG2, LASP1, MTCH1, PTTG1IP, LRRC42, DYNC1H1, CCT5, NUP54, FGFR4, NUP153, ABITRAM, INSIG2, ELOVL1, SSRP1, PLA2G15, NDRG1, ABI1, MYH9, PYGL, ALOX5AP, TSG101, MTFR1, IFT25,
SART1, APOA1, BMS1, FBF1, NAE1, EPS8L2, TRIP4, NOLC1, ATF6, GUK1, PIPOX, GCNT1, ALDH18A1, RALY, CORO1C, MZT2A, PSME3IP1, PDXDC1, SPDL1, DNAJC9, CGRRF1, PRPF38B, PPA1, UBE2K, ICE1,
FANCE, THOC1, CIRBP, MSL2, WASF2, RAB17, VRK2, FBXO17, SEC24C, MAP4K4, DTX4, TAOK3, LYRM4, GAMT, PSMF1, PAQR4, CHKA, CD58, CHUK, SRP54, SNX4, HAMP, GLOD4, SF3A3, SF3A1,
NAP1L4, PPID, CFDP1, TMEM176A, NELFE, GAB2, RAP1A, TMEM126B, LYRM1, ERP29, RBM15, DHTKD1, TCF12, GGH, HEATR1, POMK, WDR45B, FAF1, TMEM176B, BYSL, KIF3B, TUBB2B, COX15, CCT3, ZNF580,
TCTA, TDRD7, TRAP1, ASAH1, NAGA, SMC6, TCTN2, CMC2, YRDC, SMARCA4, FAM168B, USP14, TLE1, SCRIB, GRAMD2B, EDF1, COPG1, DNAJC7, FLOT1, HAUS4, SUZ12, CCDC59, NQO2, SEC61G, ESYT1,
DCK, CTSH, SEC31A, SLC25A24, EIF4ENIF1, HNRNPM, EXOSC10, C2CD5, PHYH, MDN1, RPS6KA2, CARS2, PFKP, NME7, RTCB, MAGED4B, MANSC1, TOX3, NSD2, RBKS, TM9SF2, SLC30A9, TLK2, AARS1, PTPN1,
NIP7, TMEM248, MRTO4, ZNRF2, NACC2, GNAI3, ANGPTL8, MTRR, PLAC8, STK25, DEK, PGAM4, SPCS1, BTBD3, DDAH1, MAOB, MYDGF, RRAGA, POP5, SYNCRIP, ZW10, CTNNB1, C4BPB, PDZK1, GNG10,
PABPC1, MANF, THYN1, EVL, GADD45A, HABP2, PMM1, SECISBP2L, DNMT1, CAP1, ANXA4, RHOC, RIOK3, LDHD, TMED5, CXCL8, MICAL3, DHCR24, PMPCA, CPSF6, DBI, ESRP2, SPAG5, SPECC1L, DERL2,
APOE, TUBG1, EIF3J, TXNDC5, SCPEP1, SH3GLB1, DPYSL2, LY96, EMC2, GCN1, MYH10, TFG, ARCN1, APOC3, AHSG, ZNHIT6, TRAPPC4, DROSHA, MED17, ILKAP, PRR3, COPS5, PARN, GPAA1, TJP1,
ZBTB11, B4GALT5, IQCB1, IST1, MEAF6, CKS1B, SLC35A5, EPN2, HSD17B10, CUTA, TRDMT1, DDX46, CPNE3, PEX19, CHMP2B, FOXM1, CCL3L3, CKAP5, TBCC, CMPK1, APOA2, EIF2AK3, GBE1, SNRPA, PDZD8,
TMEM123, SULT1A2, TP53BP2, PNN, ST6GALNAC2, PDS5A, NASP, EI24, PRPF18, SEC61A1, TRAPPC3, CIAO2B, GOLGA7, CRLF3, HMMR, LTA4H, IFT52, SEC24A, CLNS1A, SNRPC, FANCG, DNAJC5, CIB1, MYL9, PABPC3,
CBY1, HPS5, DYNLRB1, MYCBP2, CCNDBP1, KIZ, ZNF587, FAM50B, FAM8A1, MRPL4, JPT1, CYB5A, MFAP1
